Organism: Homo sapiens
Source: Harmonizome dataset NIBR DRUG-seq U2OS MoA Box Gene Expression Profiles
Set type: drug perturbation
Association: gene-drug perturbation associations by differential expression of gene following drug perturbation
Measurement: gene expression by RNA-seq

Increased expression (7):
C19orf33, RPS28, GNAS, RPL37, MYL2, UQCR10, ELOB

Decreased expression (2):
VAC14, HNRNPA2B1

Gene list: BD-36-VB52_1uM
Dose=1uM, Galeterone, Cytochrome P450 CYP17 (17alpha-Hydroxylase/C17-20 Lyase) Inhibitors;Androgen Receptor Antagonists targeting AR, CYP17A1 (Novartis, 11188409)
Link: https://pubchem.ncbi.nlm.nih.gov/compound/11188409
